Gene list: CRCGN013_HEPG2_24H:J18
Species: Homo sapiens
Database: Harmonizome dataset Carcinogenome Chemical Perturbation Carcinogenicity Signatures
Description: DMSO perturbation at 24 h in HEPG2 (Carcinogenome)
Set type: small molecule perturbation
Association: gene-small molecule perturbation associations by differential expression of gene following small molecule perturbation
Measurement: gene expression by L1000 assay

Increased expression (28):
ABCC5, SSBP2, CYCS, CHN1, MAP7, RELB, DDX42, NR3C1, SATB1, ZNF589, UBQLN2, CCDC92, CHMP6, BACE2, BPHL, LCN2, E2F2, MYLK, HERC6, PNKP, STK10, ANO1, XPNPEP1, USP6NL, SFTPB,
PCDHB11, GPATCH8, AKIRIN1

Decreased expression (23):
KDM3A, LDHD, TUBB6, DNM1L, ZDHHC6, CDC25B, SLC7A5, MRPS2, PLK1, IARS2, ITGAE, C2CD5, TXNRD1, CNDP2, ST6GALNAC2, ARID5B, DUSP11, PCNA, ATP6V1D, UBE3C, SYNGAP1, DCK, CKAP2
